Organism: Homo sapiens
Source: Harmonizome dataset Carcinogenome Chemical Perturbation Carcinogenicity Signatures
Set type: small molecule perturbation
Association: gene-small molecule perturbation associations by differential expression of gene following small molecule perturbation
Measurement: gene expression by L1000 assay

Increased expression (335):
LCN2, CAPN1, GSTZ1, CCL2, RAB21, CXCL2, CCDC85B, EGF, TIMM17B, ST3GAL5, KIT, CDC45, HLA-DMA, SFTPB, EPHA3, TBC1D10C, CHMP6, ADRB2, ARL4C, MINDY1, TAC4, DYRK3, ALDOC, MAPKAPK5, POLR2K,
IL1B, CASK, PLS1, CSK, STK10, HEBP1, DENND2D, BPHL, DHX29, TIPARP, CBR1, ETS1, AXIN1, PTK2, TIAM1, KLHL9, FPGS, CGRRF1, SYT2, CXCR4, KCNK1, VPS28, ALDH1A3, SMARCD2, LTN1,
ZBTB5, ABCC5, P4HTM, TESK1, UBE2NL, MADCAM1, RAB1B, IL1A, TGFB3, MSRA, CIAO3, TNF, GNAI1, CDC42EP2, NDST4, NR1D2, CEBPD, NR0B2, FOXN1, ZKSCAN2, CDKL3, LSR, KDM5A, PCDHA9, ARL17B,
TBL1Y, RPS6KA4, KMT5B, KRT5, TRAPPC8, ATG16L1, SCYL2, SPTLC2, MUC1, OXCT1, SLC16A7, ATP6V0D1, KITLG, CEBPZ, CDH15, USP21, KAT5, OR1A1, ZNF646, EXPH5, EYA1, CNGB3, BANF1, KCTD12, SLIT2,
MYO5C, ITGA2, TBP, RRAGA, PPIC, SRC, TBC1D15, CBL, ZNF423, UBE2A, PHKA1, WDR5B, GLT8D2, VPREB3, GPATCH8, ATG10, OR12D2, CHD9NB, HSPB2, PROP1, FAT4, PADI1, PTGFR, GCNT2, VASP,
IGF1R, HSPA8, E2F2, DCUN1D4, TFAP4, SOX2, PEAK1, UNC13B, PPP1CA, COMT, PEX11A, DHX8, PPARG, NEUROD4, OSGIN1, SLC16A4, NLRP1, SERPINA10, BMP5, ZFP36, GFOD1, SF3B5, CHAC1, IL23A, CUEDC1,
TRIM66, NFKB2, ARVCF, WDFY3, ESRP2, MYOG, MXD3, TACSTD2, APP, EBF2, MAP6D1, SRPRA, SCRN3, IGFALS, PCDHB1, SKAP1, KCNA4, FBXL2, DCAF4, PCOLCE, CPA2, TM7SF2, RRS1, RCN3, ZFHX4,
CYP1A1, CSTA, LPAR2, CLCN1, PAX8, ADAMTS9, S100A2, SAR1B, FCGRT, ALS2CL, IGF2R, KCNJ2, RDH8, ARMCX4, DTX2, MAP3K1, ATG13, SMAD3, CEMIP2, TOM1L1, TXNRD3, CFI, CORO7-PAM16, ADA2, EDC3,
PIK3R5, STAP2, SCN1B, SPAG9, UCP3, GABRG3, OTUB1, DHX57, ETV6, SCAMP2, CLDN1, IFNA13, KRTAP5-3, XPNPEP3, HUNK, OTUD7B, UNC5C, BACE1, GRIP2, IFNA6, BACH2, INO80D, SSBP2, KLHL29, CIC,
MPC1, CLEC1A, CD19, BCLAF1, ZNF862, ARAP1, TCFL5, ZKSCAN7, VPREB1, CLIP1, TFIP11, MAPRE2, CACNA1S, DCAF7, OR7C2, RPLP0, OMD, SEMA3A, TSPYL5, RPL21, KCNS1, HMGN1, P3H1, BRINP1, LOC128125814,
BARX1, GPR50, EFCAB6, CNNM3, AMN, RPL3L, CPNE2, MAB21L1, ST20-MTHFS, USF2, ULBP2, FUT3, CCL13, ZNF710, RBMS2, KRT38, OR10H3, ARHGEF10L, EHF, TAS2R16, CD1C, MCM3, RPLP1, AUTS2, ADIRF,
BZW2, GDF5, VEZF1, XKR8, DIP2C, MYOZ1, RASSF1, MYOZ3, DNAAF3, LRRC20, GSTCD, TRIM25, KRTAP5-2, PYGM, UPK3A, AURKC, ZFY, SLC4A7, COL16A1, ARHGAP24, FLRT3, RSRC2, ZNF280B, CCDC30, MAD1L1,
KCNJ15, RCE1, POLE2, MYO1B, MAP3K13, PCBP2, OTUB2, ADAMTS1, ZKSCAN3, KDM5D, RBM42, EMC3, DNAH3, NPHP1, COL11A2, DOLPP1, SNAP25, SLC25A1, SERPIND1, ZBTB44, PNRC1, FICD, TFCP2L1, IQGAP1, TMEM40,
JUP, OR7C1, CCDC71, ATXN7L3B, SPAG6, GNE, CHRNA6, PREX2, RELB, CEND1

Decreased expression (148):
ITFG1, KDM3A, ANKRD10, YTHDF1, SLC35F2, UBE3C, ITGAE, SUV39H1, TIMM9, THAP11, SLC7A5, GTPBP8, LDHD, DHRS7, PRCP, PLEKHJ1, PSRC1, AKR7A2, HEATR1, MRPS16, GLOD4, CPSF4, PPP2R3C, NGRN, DNAJA3,
SYNE2, HERPUD1, BLMH, COG2, CDC25B, PPP2R5E, SLC5A6, LSM6, TM9SF3, PDLIM1, ZMIZ1, ZBTB25, LOC124907782, NT5DC2, TOR1A, PKIG, RPIA, NETO2, FBXL12, RBM34, PRKCD, TLCD3A, HIF1A, HSD17B10, COG4,
HYOU1, MMP24-AS1-EDEM2, PAGE1, TCEAL4, PARN, STAMBP, PFAS, POLR3C, TOMM70, MYBBP1A, ARHGEF3, CLASRP, PGAM4, FADD, GID8, HILPDA, TMEM59, SMYD3, VEGFA, ZNF586, CCNB1, ADM, CCDC86, PMVK, ACOD1,
IL32, DNM1, MRGBP, SLC39A14, SPCS1, INTS8, MTA1, SPIN2B, PDZD2, JMJD6, ADNP, TMEM158, NUP62, MRTFB, PIM2, IRAK1, QTRT1, PPOX, RNF187, PCNA, FOXO4, MEA1, NCKIPSD, IDH1, ENO2,
MRTO4, HMG20B, NDRG1, DPH2, OXLD1, PRPS2, UBE2Q1, APEX2, DENND4B, SAE1, MTFR1, CERS6, ABCF3, ICE1, FANCE, ANAPC1, MCOLN1, ITGB1BP1, P4HA2, EXOSC4, RBM15B, EPB41L2, PDE2A, MRPL9, VOPP1,
ATF5, EPHB6, AKAP8, GRAMD4, MRPL12, RPAIN, NDEL1, PFKFB3, P2RX5, RAB29, MYBL2, TWNK, CDC20, DDX46, SLC16A1, RETREG2, NOL8, PSMD2, RRP12, PSMD4, MYL9, UCHL5, CNDP2

Gene list: CRCGN010_HEPG2_24H:I13
fenthion 21.56 um perturbation at 24 h in HEPG2 (Carcinogenome)
